Gene set: Alteration Fibrotic Tgfalpha Aurora GSE153898 1
Species: Mus musculus
Database: Enrichr library RNAseq Automatic GEO Signatures Mouse
Study: GSE153898
Set type: genes differentially expressed between conditions of a GEO RNA-seq study

Up-regulated or higher (250):
2510039O18Rik, A4galt, Abca2, Adamts15, Agrn, Agtrap, Ammecr1l, Angpt2, Ano6, Anp32a, Antxr1, Anxa7, Arl5b, Asb8, Atad1, Atp1b1, Atp6ap1, Atp6ap2, Atp6v0d1, Atp6v1a, Atp9a, B230219D22Rik, Bach1, Baz2b, Bcl2l11,
C1galt1, C1ra, Ca11, Castor2, Cbx7, Ccdc117, Ccdc93, Cd200, Cd34, Cd81, Cd99l2, Cerk, Clec2d, Clstn1, Cltc, Cmtm4, Cnnm3, Coa5, Colec12, Cpxm2, Crebl2, Crebrf, Creld1, Crkl, Csnk1g2,
Ctdspl, Ctnnb1, Cyb561a3, Dcaf12, Dcaf7, Dcp2, Dennd11, Dgcr2, Dip2b, Dkk3, Dtx4, Efhd2, Eif3f, Eif3j1, Eif3j2, Ercc4, Erlin2, Ezh1, Fam168b, Fap, Fbxl14, Fbxl3, Fbxo21, Fbxo32, Fech,
Fgfrl1, Fnip2, Foxo1, Foxo3, Fubp3, Gab1, Galnt4, Gas7, Get1, Gm12669, Gpd1l, Gpr146, Grb10, Gucy1a1, H3f3a, Hacd4, Hexa, Hnrnpa0, Hs2st1, Hsdl1, Idh1, Igfbp5, Impact, Ip6k1, Isyna1,
Itgav, Itgb3, Kctd20, Kdm4a, Kdr, Klf11, Klhl2, Klhl21, Klhl24, Klhl7, Kmt5a, Kpna6, Lamp1, Ldhb, Litaf, Lix1l, Man1c1, Marchf8, Mcam, Mcfd2, Mgat5, Mgp, Mindy2, Mlxip, Mmd,
Mt1, Mt2, Psap, Mtdh, Myo10, Naa60, Ndnf, Ndrg2, Nefl, Nod1, Nr3c1, Nras, Orc5, Ormdl3, Oxa1l, Oxr1, Pals1, Pamr1, Parp4, Pcdhgb6, Pcyox1, Pde3a, Pdgfra, Pdxk, Phc2,
Plekhb1, Plppr3, Poglut1, Ppm1f, Ppp1r15b, Ppp2r5c, Ppp2r5d, Pros1, Psen2, Pygo1, Rab11fip5, Rab28, Rab6b, Rap2a, Rasa3, Rbl2, Rcan1, Rcbtb1, Rchy1, Reep3, Rhou, Rilpl2, Rmnd5a, Rnf44, Rnpepl1,
RP24-560O24.2, Sash1, Scel, Scn1b, Scrn1, Sec22a, Sec24c, Serinc5, Sesn3, Setd7, Sipa1l2, Slc16a9, Slc19a2, Slc25a36, Slc35e3, Slc35f5, Slc43a2, Slc44a1, Slc6a8, Smim10l1, Smo, Snap29, Snw1, Sod3, Sox4,
Spin1, Sppl2a, Sspn, Ssr1, Stard4, Stk10, Strn, Stx17, Synpo2, Taf12, Tap2, Tbc1d12, Tdrp, Tfdp1, Tgoln1, Timm17b, Tm7sf3, Tmcc3, Tmem140, Tmem176a, Tmem176b, Tmem242, Tmem255a, Tmem87b, Tnfaip8,
Tom1, Trim12c, Trim33, Tspan3, Tut7, Twsg1, Txndc16, Txnip, Ubac2, Ubxn2a, Ulk1, Usp53, Vamp2, Vcam1, Vps26a, Vwa5a, Wdr82, Wipi1, Wwc2, Ypel3, Zcchc24, Zfp346, Zfp36l1, Zfp655, Zfp740

Down-regulated or lower (250):
Kdelr2, Pgam1, Pcgf3, Dusp8, Cnot7, Mars1, Arl6ip6, Tuba1b, Hacd1, Alas1, Nipa2, Ttc7b, Llgl2, Ube2s, Crip2, Gm7809, Erfe, Cask, Nudcd2, Cth, Rps8-ps5, Nans, Hectd2, Errfi1, Mtmr2,
Xpnpep1, Septin11, Cacul1, Hk2, Pwwp3b, Rcc2, Alpl, C1qtnf6, Slc2a1, Sema3e, Eno3, Pfkfb3, Snx18, Cdc42ep5, Hmox1, Btbd3, Utp20, Ccn2, Scd1, Samd4, Papss2, Dcbld2, Ncf4, Abcg2, Cmpk1,
Shmt2, Abcc1, Bicd2, Tpm4, Suco, Slc39a6, Creb3l1, Smyd5, Cebpd, Pxdc1, Slc12a4, Erlin1, Eif5a, Cars1, Uhmk1, Hspd1, Cyrib, Tars1, Fgd3, Pign, Hycc1, Nmt2, Lonp1, Tfrc, Pik3cb,
Senp5, Smim15, Pvr, Gfpt2, AU040320, Hmgcr, Tomm40, Krtcap2, Chpf, Plaur, Rprd1a, Zswim6, Hdgf, Mtfr1, Ap3m1, Iars1, Cyp26b1, Syt10, Btg2, Wwp1, Tmtc3, Lrrc59, Mthfd2, Lysmd3, Fam114a1,
Tnfrsf10b, Wdr44, Clock, Nop58, Yars1, Cldn12, Basp1, Tubb6, Naa25, Chac1, Gria4, Larp1, Fdps, B4galt7, Sdc1, Atf4, Hoxb2, Acsl4, Gtf2e2, Sumo3, Slc7a1, Ddias, Zmpste24, Gm10053, Txn2,
Ivns1abp, Ifrd1, Tpbg, Emp1, Glis2, Dmpk, Mogs, Atp13a3, Aldh1l2, Nomo1, Mak16, Myo19, Serpinh1, Vps54, Myc, Pidd1, Lbr, Ptprk, Cdk2, Adcy1, Mllt11, Lasp1, Myo7a, Ckap4, Pprc1,
Prrg1, Mybl1, Ankrd27, Rad23b, Tsc22d2, Galnt7, Pals2, Csf1, Nt5dc2, Loxl4, Plpp5, Klf4, Tex15, Gsr, BC035947, S100pbp, Gmppb, Plcb4, BC052040, Asns, Vasp, Manf, Ciao2a, Gars1, Cfl2,
Gdf15, Mpo, Vav2, Adamts14, Tinagl1, Rps2, Ehd1, Ngp, Ufsp2, Ern1, Nop56, Pi4k2b, Rassf1, Cd44, Lgr6, Chuk, Bdnf, 2410002F23Rik, Gm5828, Pim1, Stk39, Slc7a11, Gabre, Bcat1, Dglucy,
Plk2, Pgam5, Neto1, Cdk16, Psat1, Tuba1c, Ccng1, Sesn2, Parm1, Prl3a1, Srxn1, Zdhhc16, Pcdh19, Necap1, Nup54, St8sia2, Erdr1x, Cldnd1, Lamtor3l, Zbtb18, Ctsg, Ywhag, Srm, Ereg, Tnfrsf11b,
Ero1a, Cpox, Serp1, Aldh18a1, Stbd1, Pole4, Golm1, Lif, Abce1, Ccm2, Capn2, Ppa1, Sigmar1, Tmed5, Ahcyl, Prmt3, Slc25a40, Map3k7cl, Samd4b, Spty2d1, Suclg2, Eif4ebp1, Nabp1, Kctd9, Eif2s1
